Peretinoin_MIA PaCa-2
Homo sapiens, Harmonizome dataset Tahoe Therapeutics Tahoe 100M Perturbation Atlas

Peretinoin perturbation in MIA PaCa-2 cell line (Tahoe Therapeutics)

Set type: drug perturbation
Association: gene-drug perturbation associations by differential expression of gene following drug perturbation
Measurement: gene expression by RNA-seq

Increased expression (100):
UAP1, MT2A, TMSB10, TXNRD1, MYH9, FMNL2, HSP90AA1, SMURF2, FLNB, TM4SF1, HNRNPA2B1, MACF1, CXCL8, ASAP1, ANKRD11, RAI1, KRT18, CMIP, SRGAP1, TSC22D2, ASAP2, EZR, ZEB1, ACTG1, SAMD4A,
CENPF, HSP90AB1, TRIO, RTN4, PRDX1, MAP1LC3B, HSPA8, RPL3, NPM1, MKI67, RABGEF1, GARS1, UPP1, ARHGAP29, EEF2, IGF2BP2, ADAM17, DNAJB6, MSN, PABPC1, AREG, ANLN, CAPRIN2, PTPRF, YBX3,
ADARB1, RRM2, RPL35, ATP2B4, ZFAND3, HSPA9, SPIRE1, RASA2, PYGL, APP, EIF4A1, SLC4A7, NAV2, SPTBN1, NCEH1, EIF4G1, RPS6KA3, TUBB6, UBR4, BNIP3L, DYNC1H1, NUP58, ANXA2, PODXL, RPL23,
DNAJC5, KRT8, YWHAG, KCMF1, EIF4G2, PYGB, SFPQ, SPAG9, TPM3, TFPI, SRRM2, SRPK2, PPP2R2A, TPX2, CDCP1, ACTN1, SND1, POTEF, CTBP2, WDR43, EREG, ATP13A3, MCL1, JMJD1C, SESN2

Decreased expression (100):
- TP63 (tumor protein p63)
- VIM (vimentin)
- HLA-B (major histocompatibility complex, class I, B)
- SEMA3A (semaphorin 3A)
- CD44 (CD44 molecule (IN blood group))
- STAT1 (signal transducer and activator of transcription 1)
- NFAT5 (nuclear factor of activated T cells 5)
- RIGI (RNA sensor RIG-I)
- CADM2 (cell adhesion molecule 2)
- SCD (stearoyl-CoA desaturase)
- EIF2AK2 (eukaryotic translation initiation factor 2 alpha kinase 2)
- TMSB4X (thymosin beta 4 X-linked)
- PARP14 (poly(ADP-ribose) polymerase family member 14)
- WARS1 (tryptophanyl-tRNA synthetase 1)
- DPYD (dihydropyrimidine dehydrogenase)
- RNF213 (ring finger protein 213)
- ZMYND8 (zinc finger MYND-type containing 8)
- RASSF8 (Ras association domain family member 8)
- IMMP2L (inner mitochondrial membrane peptidase subunit 2)
- IFIH1 (interferon induced with helicase C domain 1)
- SP100 (SP100 nuclear body protein)
- EFNA5 (ephrin A5)
- TNS3 (tensin 3)
- HDAC9 (histone deacetylase 9)
- CANX (calnexin)
- TRIM56 (tripartite motif containing 56)
- ZDHHC14 (zDHHC palmitoyltransferase 14)
- ZC3HAV1 (zinc finger CCCH-type containing, antiviral 1)
- EPHA4 (EPH receptor A4)
- IFIT3 (interferon induced protein with tetratricopeptide repeats 3)
- B2M (beta-2-microglobulin)
- RPL35A (ribosomal protein L35a)
- TSC22D1 (TSC22 domain family member 1)
- IL1RAPL1 (interleukin 1 receptor accessory protein like 1)
- WSB1 (WD repeat and SOCS box containing 1)
- SMYD3 (SET and MYND domain containing 3)
- RAD51B (RAD51 paralog B)
- EXOC4 (exocyst complex component 4)
- IFITM1 (interferon induced transmembrane protein 1)
- TPT1 (tumor protein, translationally-controlled 1)
- FTH1 (ferritin heavy chain 1)
- PLSCR1 (phospholipid scramblase 1)
- GNGT1 (G protein subunit gamma transducin 1)
- ANKIB1 (ankyrin repeat and IBR domain containing 1)
- DDX60L (DExD/H-box 60 like)
- HLA-E (major histocompatibility complex, class I, E)
- EHBP1 (EH domain binding protein 1)
- PMP22 (peripheral myelin protein 22)
- ARL4C (ARF like GTPase 4C)
- PLEKHA4 (pleckstrin homology domain containing A4)
- BIRC3 (baculoviral IAP repeat containing 3)
- IFI6 (interferon alpha inducible protein 6)
- NR2F1 (nuclear receptor subfamily 2 group F member 1)
- WWTR1 (WW domain containing transcription regulator 1)
- OAS3 (2'-5'-oligoadenylate synthetase 3)
- AHNAK2 (AHNAK nucleoprotein 2)
- KPNB1 (karyopherin subunit beta 1)
- HMGA1 (high mobility group AT-hook 1)
- HIVEP3 (HIVEP zinc finger 3)
- DPH6 (diphthamine biosynthesis 6)
- SERPINE1 (serpin family E member 1)
- SEMA3C (semaphorin 3C)
- CHD9 (chromodomain helicase DNA binding protein 9)
- ANKRD12 (ankyrin repeat domain 12)
- TPRG1 (tumor protein p63 regulated 1)
- PSD3 (pleckstrin and Sec7 domain containing 3)
- IFIT2 (interferon induced protein with tetratricopeptide repeats 2)
- GNAS (GNAS complex locus)
- RPL36A (ribosomal protein L36a)
- MBD5 (methyl-CpG binding domain protein 5)
- PNPT1 (polyribonucleotide nucleotidyltransferase 1)
- ISG15 (ISG15 ubiquitin like modifier)
- ADAM10 (ADAM metallopeptidase domain 10)
- PARP9 (poly(ADP-ribose) polymerase family member 9)
- BPTF (bromodomain PHD finger transcription factor)
- PGK1 (phosphoglycerate kinase 1)
- SQSTM1 (sequestosome 1)
- PTP4A2 (protein tyrosine phosphatase 4A2)
- PTK2 (protein tyrosine kinase 2)
- AKAP9 (A-kinase anchoring protein 9)
- ARHGAP5 (Rho GTPase activating protein 5)
- TTC3 (tetratricopeptide repeat domain 3)
- RAD50 (RAD50 double strand break repair protein)
- KHDRBS1 (KH RNA binding domain containing, signal transduction associated 1)
- VCL (vinculin)
- SPATS2L (spermatogenesis associated serine rich 2 like)
- HSP90B1 (heat shock protein 90 beta family member 1)
- DDX17 (DEAD-box helicase 17)
- ATRX (ATRX chromatin remodeler)
- HLA-A (major histocompatibility complex, class I, A)
- BRINP3 (BMP/retinoic acid inducible neural specific 3)
- DDX60 (DExD/H-box helicase 60)
- ENOSF1 (enolase superfamily member 1)
- SUMF1 (sulfatase modifying factor 1)
- DNER (delta/notch like EGF repeat containing)
- DNAH14 (dynein axonemal heavy chain 14)
- NFKBIA (NFKB inhibitor alpha)
- PATJ (PATJ crumbs cell polarity complex component)
- SLK (STE20 like kinase)
- EPB41 (erythrocyte membrane protein band 4.1)
